Gene list: Genes Down-Regulated In NES144 Changed Genes In Cerebellum Of 4 Mon A39 HD Mice GSE3248
Species: Homo sapiens
Database: Enrichr library HDSigDB Human 2021
Study: GSE3248
Set type: gene signatures collected for Huntington's disease research
Resource: https://www.hdinhd.org/

Genes (35):
- ALDOC (aldolase, fructose-bisphosphate C)
- ATL2 (atlastin GTPase 2)
- ATP2A2 (ATPase sarcoplasmic/endoplasmic reticulum Ca2+ transporting 2)
- ATP2A3 (ATPase sarcoplasmic/endoplasmic reticulum Ca2+ transporting 3)
- BTG1 (BTG anti-proliferation factor 1)
- CA8 (carbonic anhydrase 8 (inactive))
- CALB1 (calbindin 1)
- COL18A1 (collagen type XVIII alpha 1 chain)
- EOMES (eomesodermin)
- FAM107B (family with sequence similarity 107 member B)
- FAM117A (family with sequence similarity 117 member A)
- GAD1 (glutamate decarboxylase 1)
- HOMER3 (homer scaffold protein 3)
- IGFBP5 (insulin like growth factor binding protein 5)
- INPP5A (inositol polyphosphate-5-phosphatase A)
- ITPR1 (inositol 1,4,5-trisphosphate receptor type 1)
- KALRN (kalirin RhoGEF kinase)
- KCNMA1 (potassium calcium-activated channel subfamily M alpha 1)
- KCTD12 (potassium channel tetramerization domain containing 12)
- KITLG (KIT ligand)
- MMP17 (matrix metallopeptidase 17)
- MOGAT2 (monoacylglycerol O-acyltransferase 2)
- NAB2 (NGFI-A binding protein 2)
- NEUROD1 (neuronal differentiation 1)
- NR4A2 (nuclear receptor subfamily 4 group A member 2)
- NSG1 (neuronal vesicle trafficking associated 1)
- PCP4 (Purkinje cell protein 4)
- PLP1 (proteolipid protein 1)
- PPP1R17 (protein phosphatase 1 regulatory subunit 17)
- RGS8 (regulator of G protein signaling 8)
- SNRK (SNF related kinase)
- TMEM119 (transmembrane protein 119)
- WASHC2A (WASH complex subunit 2A)
- WASHC2C (WASH complex subunit 2C)
- YWHAH (tyrosine 3-monooxygenase/tryptophan 5-monooxygenase activation protein eta)
